LJP009 MCF7 24H-SB-239063-3.33
Homo sapiens, Enrichr library LINCS L1000 Chem Pert

Set type: genes differentially expressed after treatment with a drug or compound
Resource: https://clue.io/

Up-regulated or higher (37):
LMO2, MID1, CXADR, TEX10, SPOCK1, HEXB, WNT5A, FN1, RPS11, GREM1, OLFML2A, GABBR2, RASA1, SULF1, PYGL, OXA1L, SIK1, DUSP1, SMAD3, SQSTM1, ACKR3, PLS3, TRIM2, NEAT1, F3,
STOM, MLLT3, F2RL1, TUFT1, GPRC5A, COL11A1, TCIM, UPP1, MOXD1, MAFF, STC2, TMEM47

Down-regulated or lower (38):
DLK1, BAZ1A, DCLRE1C, IGFBP2, ALDH1A2, AKR1B10, ASCL1, SLC27A2, GPX3, ALOX5, ALDH1A1, FABP5, PDLIM1, FAM3C, MARCKS, BMP4, SFRP1, OAT, TCF4, CYP1B1, ZFP36L1, SELENOP, GALNT6, NR1H2, CST3,
HSP90B1, CLU, YME1L1, REG1A, SERPINF1, ENPP2, LY6E, RARRES1, GRB14, BTG2, LYN, IGFBP5, FBXO21
